Organism: Homo sapiens
Source: Harmonizome dataset Tahoe Therapeutics Tahoe 100M Perturbation Atlas
Set type: drug perturbation
Association: gene-drug perturbation associations by differential expression of gene following drug perturbation
Measurement: gene expression by RNA-seq

Increased expression (100):
ERO1A NUP58 BBX UBA6 WDR45B GBE1 CHD1 DIAPH3 PDK3 PDE4D FAM117B ESYT2 MAP3K2 MARK3 NAMPT UBR5 GOLGA4 SFXN1 UBA2 USP3 RAB6A BTAF1 ARID3A RRM2 TAF15
ANLN WSB1 FHIP1A SEPTIN7 NAP1L4 ATAD2 LOC112694756 XPO1 SLC2A3 AGPAT5 CDC42SE2 NCAPD3 CAMTA1 KIAA1217 PHC3 PIK3C2A BNIP3L RUNX1 REL PRKDC CDK19 PPFIBP1 PRELID2 MYO6 KMT2E
LRCH1 DMXL2 ANKRD36 OGA HIVEP2 RAD23B UBE2E1 TTC17 FANCI CEP192 TAC4 HSPA5 SLC25A5 CCNY RNMT HSPA8 PHIP ADM EGLN1 PDIA3 HERC3 SNX9 UFL1 ATP11A ACBD3
POLA1 CABIN1 PIP5K1A ZNF654 PRRC2A USP6NL USP37 SLC25A6 ZNF207 PTPRJ SERGEF CHSY1 CDC27 PTBP2 DYRK1A UHMK1 KHDC4 DNAJC25 PELI1 CDK5RAP2 CMPK1 UBA5 RDH11 ACADVL HERPUD1

Decreased expression (100):
GAPDH, PTMA, TMSB10, AHNAK, HSP90B1, ERRFI1, HSP90AA1, TPT1, RPS6, CANX, RPS8, EGR1, EZR, PATJ, LDHA, ARIH1, DSCAM, SERINC5, KRT8, PKM, TPM4, RPL35A, TXNRD1, ASH1L, SLC38A2,
JUN, ENO1, CUX1, HDLBP, RPL23, RPLP2, FAT1, AKAP9, ARF4, SDC4, RPL37, KRT18, UGDH, KDM4C, NQO1, S100A10, LOC102724023, KRT19, BPTF, HNRNPK, GOLGB1, TBC1D22A, UBC, SMYD3, SQSTM1,
EIF4G3, RPL34, N4BP2L2, ACTG1, KLF6, RAB7A, IMMP2L, SLC25A37, RPLP1, POTEF, FOS, RPL26, LRBA, SPDYA, RPLP0, RBBP6, MT2A, VCL, CDK13, HSP90AB1, GNB1, ASPH, RPS17, RSF1, MTDH,
SCD, SERBP1, ZFHX3, PHLDA1, MORF4L2, LRRC23, SLCO1B3, RPL32, APBB2, P4HB, HM13, SLC5A3, EIF3A, RPL19, SLC38A1, TENM3, S100A9, CD55, ADIPOR2, PRAG1, HLA-B, LLGL2, HMGB1, RERE, LSR

Gene list: Elagolix sodium_HCT15
Elagolix sodium perturbation in HCT15 cell line (Tahoe Therapeutics)
